Gene list: BUB1B
Organism: Homo sapiens
Source: Enrichr library LINCS L1000 CRISPR KO Consensus Sigs
Set type: genes differentially expressed after knockdown, knockout, mutation or overexpression of the named gene
Resource: https://maayanlab.cloud/sigcom-lincs/#/Download

Up-regulated or higher (247):
A2M, ABCC3, ABLIM1, ACTN1, ACVR1B, ADGRE5, AEBP1, AK4, AKIRIN1, ALCAM, ANKRD11, ANKRD28, AOX1, APOD, AQP3, ARAP2, ARG1, ARL8B, ASNS, ATF3, AZGP1, BAX, BCAS2, BID, BIRC2,
BIRC3, BLNK, BTG1, BUD31, C1R, C1S, CA2, CAB39, CAMK2N1, CASP2, CCL19, CCL2, CCNB1IP1, CCNE2, CCR7, CD44, CD52, CD79A, CD81, CD9, CDKN1A, CEBPB, CFB, CIRBP, CLC,
CLU, CNN3, CPA3, CRIP2, CRK, CST3, CUTA, CXCL12, CXCL14, CXCL8, CYB5A, DDAH2, DDIT3, DDIT4, DDX60, DENND5A, DMAC2L, DMTF1, DNAJB9, DNAJC6, DUSP6, EAPP, ECM1, EEF1A2, EGR3,
EIF1AY, EIF5A, ELF1, EMP1, ETS2, FABP1, FAM162A, FAM171A1, FN1, FOXF1, FUCA1, GAPDH, GATA2, GDF15, GEM, GNAS, GNG5, GPNMB, GPR137B, GRB14, HAT1, HECA, HERC5, HERC6, HLA-B,
HMOX1, HNRNPA0, HNRNPL, HSPA1A, HSPB1, HTRA1, ID3, IER3, IFI27, IFI44, IFI44L, IFI6, IFIH1, IFIT1, IFIT3, IFITM1, IFITM2, IFITM3, IFRD1, IGFBP2, IGFBP5, IL1R1, IL7R, IRF7, ISG15,
ISG20, ITM2C, KDM3A, KLF6, KLHL21, KRT5, L1CAM, LAMP1, LAMP3, LEF1, LEPR, LIF, LITAF, LOX, LRIG1, LRP4, LTB, LTBP1, MAFF, MAP1LC3B, MAP4K4, MARCKS, MARCKSL1, MCL1, MCUR1,
MDK, MGLL, MGP, MMP9, MS4A1, MT1X, MT2A, MX1, MX2, MXI1, NEDD9, NFKBIA, NNMT, NOSIP, NPDC1, OAS1, OXSR1, PERP, PGGHG, PHACTR4, PHGDH, PKIG, PLEKHF2, PLIN2, POLD4,
POLR2I, PROM1, PRSS8, PTGDS, PXDC1, RAB13, RBBP5, REEP1, RGCC, RHOB, RIPOR2, RPS4Y1, RRAGC, RRAGD, RSAD2, S100A10, S100A2, S100A7, SARAF, SAT1, SDC4, SDCBP, SELENOP, SFXN3, SH3BGRL3,
SLC16A6, SLC43A3, SLC67A1, SLC7A11, SOD2, SOX9, SP100, SP110, SPARCL1, SPRED2, STT3A, TACSTD2, TMEM45A, TNC, TNFSF10, TNIK, TNIP1, TOX3, TPSAB1, TPSB2, TRAF5, TRIB3, TRIM22, TSC22D1, TSC22D3,
TUBB2A, TUBB2B, TYRP1, UBE2L6, UCP2, UFM1, USP18, VAT1, VAV3, VEGFA, WEE1, WLS, XAF1, XBP1, XPC, YTHDF1, ZFP36L1, ZHX2, ZKSCAN1, ZMAT3, ZNF430, ZNF91

Down-regulated or lower (244):
ABCA8, ABCC5, ACTC1, ADA, ADAM10, ADCY7, ADGRE1, ADGRG2, ADGRL2, ADO, ADPGK, AHNAK2, AKR1C2, ALDH1A3, ALG13, ANAPC15, ANP32A, AQR, ARHGAP19, ASPM, ATP8B4, BIN2, BNC2, BUB1, BUB1B,
C1QBP, CACNB2, CALB1, CALB2, CAMKK2, CASP10, CAV1, CCNA2, CCNB1, CCNB2, CCT5, CCT6A, CD1D, CD70, CDC20, CDCA4, CENPE, CEP55, CES1, CHGB, CHST2, CKS2, CLEC2B, CLPX, COBL,
COL1A2, COL5A2, COMMD10, COMMD4, CRABP1, CRTAP, CRYAB, CSRP1, CX3CR1, CXCL5, CXCL6, DKK1, DLG1, DLGAP5, DLK1, DMD, DNMT1, DPM3, DPYD, DROSHA, DUT, EML3, ETFA, EXOC3, EXT1,
FAN1, FAT2, FBXL5, FBXW2, FCGR2A, FCGR2B, FEM1B, FEN1, FERMT1, FGL2, FMO2, FOXM1, FZD1, FZD7, GABRP, GALC, GATA6, GDPD5, GJA1, GLIPR1, GPATCH8, GPRC5B, GRAMD1B, GRB7, GRP,
HAS1, HDDC2, HERC2, HMMR, HOMER3, HP, HSPA8, HSPB8, ICE2, IDH3A, IGFBP6, ILF2, IMP3, INSR, IPO5, ITGA4, ITGAM, ITM2A, KCTD12, KIF14, KIF20A, KIF23, KIF4A, KLHL3, KLHL9,
KLK6, KPNA2, KRT7, LAMA4, LAMC2, LGR4, LPCAT1, LPCAT4, LRRC59, LSM7, LTBP2, MAGEA1, MAGEA12, MAGEA3, MAGEA4, MAGEA6, MAGEH1, MAPK10, MAT2A, MCM3, MCM5, MCM6, ME2, MED24, MEIS2,
MEST, MFAP5, MMP1, MMP10, MPPED2, MRPL34, MRPS30, MS4A6A, MTCL1, NACC2, NAP1L2, NCAPD3, NDC80, NDUFS6, NID2, NIPSNAP2, NNT, NPTN, NT5DC2, NTS, OXTR, P3H2, PAK1, PBX3, PCLAF,
PCNA, PDCD6, PENK, PFKP, PIGB, PIR, PITRM1, PLCXD1, PLEKHM1, PLK1, PLK2, POSTN, PRC1, PRPF4, PTHLH, PTPRN2, PUDP, PVALB, RACGAP1, RANBP1, RFC3, RGS4, RNPS1, S100A12, SACM1L,
SCGN, SH3GL3, SKP2, SLC26A2, SLC6A14, SMAD3, SMC1A, SMC2, SMS, SNRPA1, SNRPD1, SNUPN, SNX1, SPDL1, SPRR3, SSX1, ST6GALNAC2, ST6GALNAC5, STAB1, STEAP1, SULF1, SUV39H1, SV2B, TAGLN, TCF21,
TCTA, TIMM22, TLR7, TMPRSS11E, TOP2A, TRIP13, TUBB6, TYMS, UBAC1, UCHL1, UPK1B, VCAN, VDAC3, VLDLR, VRK1, VSIG4, VSNL1, XYLT1, YWHAH
